# GSE143319 PrevsPostlbLoss Hs SubcuAdipose

Organism: Homo sapiens
Source: Enrichr library Diabetes Perturbations GEO 2022
Set type: genes differentially expressed in disease samples or models against controls
Resource: https://appyters.maayanlab.cloud/#/Gene_Expression_T2D_Signatures

Down-regulated or lower (123):
- APOC1 (apolipoprotein C1)
- HS3ST2 (heparan sulfate-glucosamine 3-sulfotransferase 2)
- HPDL (4-hydroxyphenylpyruvate dioxygenase like)
- GC (GC vitamin D binding protein)
- CELSR1 (cadherin EGF LAG seven-pass G-type receptor 1)
- CIDEA (cell death inducing DFFA like effector a)
- CSF3 (colony stimulating factor 3)
- ALX1 (ALX homeobox 1)
- PEBP4 (phosphatidylethanolamine binding protein 4)
- C7 (complement C7)
- TMEM265 (transmembrane protein 265)
- POU3F2 (POU class 3 homeobox 2)
- AMIGO3 (adhesion molecule with Ig like domain 3)
- PACSIN1 (protein kinase C and casein kinase substrate in neurons 1)
- PCDHA13 (protocadherin alpha 13)
- NPIPA3 (nuclear pore complex interacting protein family member A3)
- CBS (cystathionine beta-synthase)
- PRG2 (proteoglycan 2, pro eosinophil major basic protein)
- GPX3 (glutathione peroxidase 3)
- ADH1A (alcohol dehydrogenase 1A (class I), alpha polypeptide)
- CETP (cholesteryl ester transfer protein)
- NPIPB6 (nuclear pore complex interacting protein family member B6)
- CHIT1 (chitinase 1)
- HEPN1 (hepatocellular carcinoma, down-regulated 1)
- ADH1B (alcohol dehydrogenase 1B (class I), beta polypeptide)
- TBC1D3D (TBC1 domain family member 3D)
- TP53TG3 (TP53 target 3)
- HSFX1 (heat shock transcription factor family, X-linked 1)
- CYP4F2 (cytochrome P450 family 4 subfamily F member 2)
- UGT2B7 (UDP glucuronosyltransferase family 2 member B7)
- RGS3 (regulator of G protein signaling 3)
- PIRT (phosphoinositide interacting regulator of transient receptor potential channels)
- FABP3 (fatty acid binding protein 3)
- ACTN2 (actinin alpha 2)
- LPA (lipoprotein(a))
- AKR1C4 (aldo-keto reductase family 1 member C4)
- ALOX15B (arachidonate 15-lipoxygenase type B)
- CHURC1-FNTB (CHURC1-FNTB readthrough)
- OR1E1 (olfactory receptor family 1 subfamily E member 1)
- JPH1 (junctophilin 1)
- FHOD3 (formin homology 2 domain containing 3)
- APOE (apolipoprotein E)
- DAOA (D-amino acid oxidase activator)
- VWA2 (von Willebrand factor A domain containing 2)
- SLC27A2 (solute carrier family 27 member 2)
- USP17L4 (ubiquitin specific peptidase 17 like family member 4)
- ETV2 (ETS variant transcription factor 2)
- RIMBP3 (RIMS binding protein 3)
- TRPV4 (transient receptor potential cation channel subfamily V member 4)
- C6 (complement C6)
- ITGAD (integrin subunit alpha D)
- NTN5 (netrin 5)
- GJC3 (gap junction protein gamma 3)
- PTX3 (pentraxin 3)
- PLXNB3 (plexin B3)
- CPXM1 (carboxypeptidase X, M14 family member 1)
- CISH (cytokine inducible SH2 containing protein)
- WDR86 (WD repeat domain 86)
- DUXA (double homeobox A)
- MUSTN1 (musculoskeletal, embryonic nuclear protein 1)
- PGA5 (pepsinogen A5)
- TRIM42 (tripartite motif containing 42)
- ZP1 (zona pellucida glycoprotein 1)
- NUTM2E (NUT family member 2E)
- SERPINC1 (serpin family C member 1)
- GPR150 (G protein-coupled receptor 150)
- GOLGA8M (golgin A8 family member M)
- BIRC7 (baculoviral IAP repeat containing 7)
- GLUL (glutamate-ammonia ligase)
- FBLN7 (fibulin 7)
- DES (desmin)
- PAPPA2 (pappalysin 2)
- FUT3 (fucosyltransferase 3 (Lewis blood group))
- CA3 (carbonic anhydrase 3)
- RASL10B (RAS like family 10 member B)
- PHYHIPL (phytanoyl-CoA 2-hydroxylase interacting protein like)
- CCL19 (C-C motif chemokine ligand 19)
- TBC1D3C (TBC1 domain family member 3C)
- SCNN1B (sodium channel epithelial 1 subunit beta)
- EIF4EBP3 (eukaryotic translation initiation factor 4E binding protein 3)
- WFIKKN1 (WAP, follistatin/kazal, immunoglobulin, kunitz and netrin domain containing 1)
- MYOZ1 (myozenin 1)
- ANKRD53 (ankyrin repeat domain 53)
- TAS2R42 (taste 2 receptor member 42)
- IGDCC4 (immunoglobulin superfamily DCC subclass member 4)
- U2AF1 (U2 small nuclear RNA auxiliary factor 1)
- DRP2 (dystrophin related protein 2)
- TMED7-TICAM2 (TMED7-TICAM2 readthrough)
- GLIS1 (GLIS family zinc finger 1)
- ADGRF2P (adhesion G protein-coupled receptor F2, pseudogene)
- MRGPRX2 (MAS related GPR family member X2)
- CCL3L3 (C-C motif chemokine ligand 3 like 3)
- PRR5-ARHGAP8 (PRR5-ARHGAP8 readthrough)
- OLFM4 (olfactomedin 4)
- PITX2 (paired like homeodomain 2)
- FITM1 (fat storage inducing transmembrane protein 1)
- ADAMTS14 (ADAM metallopeptidase with thrombospondin type 1 motif 14)
- FNDC11 (fibronectin type III domain containing 11)
- NR0B1 (nuclear receptor subfamily 0 group B member 1)
- ZIC4 (Zic family zinc finger 4)
- TBC1D3K (TBC1 domain family member 3K)
- EMILIN3 (elastin microfibril interfacer 3)
- PAX9 (paired box 9)
- FBXO2 (F-box protein 2)
- EPS8L3 (EPS8 signaling adaptor L3)
- RPS10-NUDT3 (RPS10-NUDT3 readthrough)
- PODN (podocan)
- MEF2B (myocyte enhancer factor 2B)
- HSD17B14 (hydroxysteroid 17-beta dehydrogenase 14)
- CCL4L2 (C-C motif chemokine ligand 4 like 2)
- LRRIQ4 (leucine rich repeats and IQ motif containing 4)
- DNASE2B (deoxyribonuclease 2 beta)
- ALB (albumin)
- ITIH1 (inter-alpha-trypsin inhibitor heavy chain 1)
- HOXA13 (homeobox A13)
- CRYGN (crystallin gamma N)
- OR9Q2 (olfactory receptor family 9 subfamily Q member 2)
- CT55 (cancer/testis antigen 55)
- C4B (complement C4B (Chido/Rodgers blood group))
- ITIH3 (inter-alpha-trypsin inhibitor heavy chain 3)
- CDX2 (caudal type homeobox 2)
- MUC17 (mucin 17, cell surface associated)
- GPR88 (G protein-coupled receptor 88)

Study: GSE143319
